Experiment: MYC SILENCING HUMAN GSE22139 CREEDSID GENE 1007 UP
Species: Homo sapiens
Database: ChEA3 benchmark signatures
Content: genes that go up after a single transcription factor is knocked out, knocked down or overexpressed (GEO study)

Genes (346):
CRELD2, HNRNPK, PSMD14, MGP, KRT18, FABP5, UBE2A, PLAUR, MT2A, SLBP, PKM, SEPTIN10, NEK7, CHTF8, RNF11, NBPF14, CCT3, LIF, NRAS, DPYSL2, ACTG1, IQGAP1, PCBP1, MYH9, FTH1P5,
CAPZB, HACD3, BSG, ST13, SERINC1, ITGAV, DUSP6, PAM, MAGEA3, CAPZA1, HSPA1A, MARCKSL1, TMSB10, MAGEA1, CLIC1, TAX1BP3, MCL1, IER2, PPP1R18, ZWINT, C1D, ENC1, RBMS1, WARS1, CFL1,
SELENOF, HNRNPH1, LOX, RCAN1, PRSS23, AIDA, RAB13, MAP2K1, HSP90B1, PSMA4, CD63, ACTB, SDCBP, ACTN4, HSPA5, YWHAB, ANXA5, MLLT11, H2AZ1, PTTG1IP, EMP1, JAG1, DUSP1, HLA-A, TUBB,
DSP, MMP9, MSN, SEPTIN2, TENM2, TPT1, TM2D2, SHC1, ARMCX2, LAMC1, ERRFI1, ZC3HAV1, ATP6V1G1, LGALS3, DDX39B, UBE2E3, DYNC1I2, TMSB4X, ACTR3, HNRNPA3, DNAJA1, TIMP1, S100A2, RSAD2, BZW1,
PSMD2, MMADHC, MAP1LC3B, PSAP, ACTR10, RIC8A, NCOA4, TPM3, ILF2, GAGE12E, ACTR2, ATP6V0E1, MYL12B, WASHC2C, CAP1, FSTL1, ANXA2P2, MEIS2, DSTN, TGFB1I1, AKAP12, DYNLT1, CAPNS1, ATXN10, SRP14,
CYFIP1, RAD23B, KLF10, FHL1, GNG5, SNX7, COL4A1, CD164, IFIT3, PSMD10, MAGEB2, KIAA1191, RHOA, UBE2E1, PDIA3, GAGE12C, MCM4, MAGED2, RGPD5, FNBP1L, CDK2AP1, GREM1, GNB1, CCL5, NPTN,
ENAH, SNX6, FKBP1A, RPL39, TAGLN2, TCEAL9, TMED9, HMGA1, BEX3, VCX2, GNAS, HEBP2, CCNG1, ANXA6, FOXD1, KDELR1, CSNK2B, ATP6V0D1, COTL1, RTN4, VCL, CD81, CXCL8, EIF4G2, HNRNPA2B1,
DLST, TAGLN, TBCA, MT-CO1, NONO, MAGEA12, FTH1, OSTC, PCNA, SH3GLB1, TNC, PTBP1, VIM, EID1, COXFA4, S100A10, EIF5A, MT-ND2, RCN2, VCAN, CALM1, BRK1, TUBA1A, NEFL, WLS,
CD99, MAGEA6, B4GALT5, RNASEK, RAB11A, DLK1, IFI44, IER3, BMI1, SPOCK1, SPPL2A, ILK, FN1, MYL12A, RAB6C, TMEM230, MT-ATP6, LOXL1, VBP1, STARD7, TUBB3, NBPF15, NR3C1, SRP9, PPIB,
CYP1B1, EPDR1, CHRNA9, YTHDF1, PMAIP1, HYOU1, GINS1, FTL, LIMS1, RAB1A, ITGB1, ISG15, MT-CO2, CALR, MAGT1, NT5E, MORF4, GAGE5, PFN1, MARCKS, SMS, PGAM1, HLA-B, DAZ3, IGFBP7,
H3P6, GAL, ANXA2, PKD1P1, VOPP1, FLNA, YWHAZ, SLC71A1, HLA-G, DCAF6, COL6A3, CRYZ, OASL, COL4A2, KRT75, ITM2C, PUDP, RTL8C, ZYX, RHOC, HIF1A, NAGK, ARFGAP3, TSPAN6, HMGN3,
ALDH9A1, SNAI2, SERPINE1, TAF7, MORF4L1, TPM1, IFIT1, VAMP3, PSMB4, MTCH1, COL3A1, DBN1, GABARAP, HERC5, MYL6, SH3BGRL3, F2RL1, IDH1, GBP3, UCHL1, GMFB, TCEAL4, PLOD3, PPP2CB, NIPSNAP2,
ITM2B, GCLM, GNB2, GDI1, GAGE8, NPC2, IFIT2, CCN1, LRRC17, DYNLT3, MAGED1, DNAJB11, CAPN2, MT-ND4, TDP2, UBE2G1, SEC61G, PLS3, B2M, GNG12, CSRP1, ATP6V0C, LAMB1, TUBB6, STARD3NL,
S100A11, CCN2, PCDHGA12, DNM3OS, SF3B4, PDIA6, C1QBP, MALAT1, SNX3, KHDC4, ARPC2, MRFAP1, CALM2, TALDO1, COL5A1, YTHDF2, EMP3, TGFBI, FSCN1, CXXC5, HLA-C
